Pathogenicity micronucleus elevated levels loci, PMC4978889 (Table2)
Homo sapiens, Enrichr library Table Mining of CRISPR Studies

Study: PMC4978889
Set type: hits from tables of published CRISPR screens

Genes (12):
ALOXE3, AURKB, COQ4, GUCY2EP, MTUS2, PER1, PRRC2A, RAPGEF1, TEX15, TNXB, TREX1, WRN
